Set: CPC009 VCAP 6H-BRD-K00313977-10.0
Species: Homo sapiens
Database: Enrichr library LINCS L1000 Chem Pert
Set type: genes differentially expressed after treatment with a drug or compound
Resource: https://clue.io/

Up-regulated or higher (42):
- ACO2 (aconitase 2)
- ADA (adenosine deaminase)
- ADAM28 (ADAM metallopeptidase domain 28)
- ADRA1A (adrenoceptor alpha 1A)
- ALDH6A1 (aldehyde dehydrogenase 6 family member A1)
- ALPL (alkaline phosphatase, biomineralization associated)
- ANKRA2 (ankyrin repeat family A member 2)
- ARID1A (AT-rich interaction domain 1A)
- ARMCX6 (armadillo repeat containing X-linked 6)
- B9D2 (B9 domain containing 2)
- C11orf71 (chromosome 11 open reading frame 71)
- C1QB (complement C1q B chain)
- CACNG4 (calcium voltage-gated channel auxiliary subunit gamma 4)
- CACNG5 (calcium voltage-gated channel auxiliary subunit gamma 5)
- CCDC59 (coiled-coil domain containing 59)
- CCKBR (cholecystokinin B receptor)
- CDC25B (cell division cycle 25B)
- COL2A1 (collagen type II alpha 1 chain)
- COPS7A (COP9 signalosome subunit 7A)
- CPNE6 (copine 6)
- FOSL2 (FOS like 2, AP-1 transcription factor subunit)
- FOXG1 (forkhead box G1)
- GAPDH (glyceraldehyde-3-phosphate dehydrogenase)
- GOLPH3L (golgi phosphoprotein 3 like)
- GTF2E2 (general transcription factor IIE subunit 2)
- JPT2 (Jupiter microtubule associated homolog 2)
- KCNH6 (potassium voltage-gated channel subfamily H member 6)
- KCNMA1 (potassium calcium-activated channel subfamily M alpha 1)
- LLPH (LLP homolog, long-term synaptic facilitation factor)
- LOC1720
- MFNG (MFNG O-fucosylpeptide 3-beta-N-acetylglucosaminyltransferase)
- OGFRL1 (opioid growth factor receptor like 1)
- PLXDC1 (plexin domain containing 1)
- PRCP (prolylcarboxypeptidase)
- PTPRF (protein tyrosine phosphatase receptor type F)
- RAB3GAP2 (RAB3 GTPase activating non-catalytic protein subunit 2)
- XBP1 (X-box binding protein 1)
- ZNF329 (zinc finger protein 329)
- ZWILCH (zwilch kinetochore protein)
- ZWINT (ZW10 interacting kinetochore protein)
- ZXDB (zinc finger X-linked duplicated B)
- ZXDC (ZXD family zinc finger C)

Down-regulated or lower (33):
NNT ELK4 IFFO1 SMNDC1 ITGA8 APBA1 CYLD FBXO11 ITCH UBE3C ATP2C1 MACF1 CD7 GPR161 CDC14A OLFML2B TRAPPC6A CTSD FAM149B1 ERC2-IT1 NCK1 COPB2 DOCK6 ADH5 LINC01565
CHD3 CORO1A ALMS1 AMD1 STAT5B HOXD10 CCDC30 GTF2A2
